# Increased resistance to virus in A-549, Virus: Influenza A virus (A/Viet Nam/1203/2004(H5N1)) 5 MOI

Organism: Homo sapiens
Source: BioGRID ORCS
Library: GECKO v2 (CRISPRn, knockout, Cas9)
Format: Pool, positive selection
Genes scored: 1679
Analysis: MaGeCK
Hit criterion: Score.2 (p-Value) < 0.05
Study: Han J (2018), PMID 29642015

Phenotypic readout: cell proliferation|cells were exposed to 2 rounds of infection with recovery time between rounds

Hits (793):
SLC35A1, VMA21, VPS8, ATP6V0C, C2orf69, FAM131B, VMA12, MIR676, ATP6V1B2, MIR4709, JAG1, GDF11, SAA2-SAA4, SEPTIN10, GCNA, EMC6, MIR3142, ATP6V1H, ALG3, TMEM235, ATF6B, NPR1, ATP6V0A1, MEDAG, DPM2,
SLC50A1, PRKN, USH1G, PIGN, CCN2, FAM170B, RPL41, ATF3, POLM, PCLAF, FAM218A, MIR1539, FOLR1, MCF2L, ACADSB, FAM228B, YPEL2, PLEK, C2CD4C, ZNF625, KRTAP22-1, SLC35A2, KIAA1328, MAP1LC3A, ATP9A,
TPSG1, TBC1D20, CCL3L1, CCL3L3, MAGEA1, PPP1R14B, DDI2, CMAS, HTR2C, TRUB1, CCDC150, MYNN, HADH, TRIM77, H4C7, ATP6AP1, MIR511, TRIM35, NXNL1, ZNF536, MIR370, PPP1R12C, ABCD2, C19orf67, OR2T1,
TRIM43, PRR5L, EDF1, OR4N2, SMAD9, IER2, ZBTB34, CASQ2, BCL2A1, MVP, PRKG1, LRRC8A, MINK1, MIR568, ORMDL3, FLYWCH2, PABIR2, SEC24C, LRIT1, TIAM1, GRAMD2A, KCNH7, TPCN1, MIR19B1, VCAM1,
MIR22, OR8H3, STRA6, CD8B, SLFNL1, DCHS1, NXF5, C4orf17, TNNT3, MIR4487, ASAP2, OAF, LEPROTL1, MIR3064, MIPEP, FGA, PRICKLE3, CSGALNACT2, MYADM, FUCA1, MIR27B, MIR4673, TM2D3, MYO7A, NUMBL,
ANXA6, UNCX, MIR548AE1, FGF8, CEP350, CRYZL1, ALG5, ACSM2B, ITGB3, ATP6AP2, LOX, ME1, TMEM209, PRDM11, CLU, MIS12, C1orf115, BICC1, GNE, UBE2J2, XKR8, ZNF23, LAIR2, WDR7, KRTAP1-4,
C8orf33, CNNM1, PRAM1, MT1M, MSL2, OR2T2, CA13, ZNF812P, AP1AR, MAP4K1, ZC2HC1B, PNPLA8, CPA1, KCNE5, OR9K2, MIR4704, OR2AP1, MIR183, VTN, SHC3, FBXO31, RNF125, PCDHB3, SYTL2, FXR1,
A4GALT, CLN8, BCL6, HAS2, PEAK1, CYYR1, CCDC148, ZNF875, SUCLA2, KANK1, FANCF, MIR6721, PRAMEF16, MIR6726, MIR512-1, MIR512-2, MMGT1, ENPP2, SLC25A18, GSR, CFAP119, TIAM2, ZNF366, TSPAN16, MCRIP1,
LHCGR, DGKD, DEFA5, PTPN22, CBY2, ADGRD1, PLBD2, MIR1255B2, TJAP1, SIVA1, BRMS1, SPNS2, IL12B, PSMB9, RAB7A, CCDC90B, SIRT2, MYL7, ZNF789, PLEKHM3, KRTAP6-3, AAGAB, MIR3937, PMCH, KCNK5,
FAM76A, S100A8, IL13, DIP2C, IRX3, STAT3, IL3, SHROOM2, TSKS, PTTG2, C1orf94, PCBP3, TBC1D28, PCDHB4, MAPK10, PADI3, CSTA, MIR7849, GALNT1, CCIN, NFE2L3, SLC9B2, CD200R1, GRM8, WIPI1,
NAGLU, SEZ6, SLC4A1AP, VAMP7, RNASE1, PBXIP1, RTL10, POLDIP2, FGL2, MIR4770, GSC, MIR4265, MIR4999, PAGE1, MPHOSPH10P1, POU2AF1, FOXK1, CEL, KLHDC7B, ELP4, PWP1, MIR4503, RUFY2, FGF9, DUSP10,
GPR37, IFNL1, CFTR, ESRP1, BBS10, KRTAP10-5, MIR1269A, TSPAN7, FOXI2, KRABD2, TRAM1, ZMAT5, CTH, HNRNPA1, TTBK2, PSG8, CPA6, ZFAND2B, NKAPL, SEMA6D, SEMA3A, PRAC1, MACROD2, SERPINB1, LCE3D,
FURIN, AACS, ACTG2, ACTL7A, PTER, SKIC2, C10orf95, ASB1, FOXB1, TLR10, TFF3, TICRR, PYDC1, ACSM4, HS3ST6, CCDC92, C6orf15, DEFB4B, DHX38, NXT2, ZSCAN1, CCKBR, SGK1, KRT80, P3H4,
SHMT2, MIR3689A, SNX6, OR10G7, COMMD6, S100Z, FHIT, MIR627, ATP6V0B, STXBP4, OTUD1, PLAC8L1, EEIG1, PRR7, SPINK9, LCE4A, BMP15, NCBP3, TRIM23, HOXC5, NDUFB6, MBP, LBX2, LRRN4, EZH1,
MIR557, MIR411, TMEM71, MIR6871, IQCF6, ZNF705B, TAAR1, ZSWIM7, VN1R4, MIR1-2, TANGO6, ERP29, XAGE2, HACD4, TNFSF10, GTF2A1L, NR4A1, DNAAF9, MIR4306, INTU, SLC15A4, SERPINA6, MBOAT4, ADGRG1, MRPL16,
CERS5, DENND2D, HIVEP2, CCDC188, JDP2, USE1, DCAF8, COMMD7, PLPP4, MIR4452, SPATC1L, NAGPA, RNF133, NEURL1, MIR6741, YTHDF2, MISP, HSPE1-MOB4, COX5A, CILP, TMTC3, IGSF23, CXXC5, S1PR5, OR2J3,
MIR513C, DCDC1, CRAMP1, IGFL2, SOWAHC, RAB1B, MIR4430, TRPM8, PRPF6, APOA4, POLR1E, MIR502, MKLN1, CXCL5, PHC2, OLIG3, RPUSD1, NUDT5, SPON1, DNTT, ZPBP2, MIR6886, FAM167A, PITPNM1, IFNL4,
NPDC1, FLNC, MIR3168, NUDT16, BLK, PAQR3, DTX3L, ZKSCAN3, MFSD6L, PTAR1, B3GAT1, FGFR1OP2, KLHDC7A, C19orf38, BOD1, HDAC9, MIR4420, SNW1, MBD3L1, NOD2, CA3, SLC19A4P, PRXL2C, VPS26B, ZNF91,
SPTA1, MIR4671, DCLRE1B, S100A2, MIR4794, DBNDD1, TMTC4, ADAMTSL1, EPHA8, MIR4778, FLRT2, RIPPLY3, RGPD1, RIT2, MIR138-1, CNIH3, OR2T8, RESF1, GRID2IP, DDX27, SH2D3A, BMERB1, CMBL, RSPH6A, MIR5188,
YIPF6, STIMATE, MIR3663, MIR4447, CDKL2, IRGQ, NKAIN3, ZP2, GABBR1, MIR4685, RBM12B, LEMD1, LRRC8C, PUSL1, MIR3921, CGGBP1, MIR221, ABCA5, LYZ, MIR3662, OR6C1, MYBPH, OR10V1, REXO2, CLEC2D,
ZFP36, KRT37, MIR148B, TOX, TM6SF2, CRYGN, BTNL8, MYT1L, IGF2, TNFRSF17, EFEMP1, RAB26, NOVA1, MIR2392, PPARD, PLXNA4, MIR33B, PRKACA, MIS18BP1, CREBZF, CAMK1D, MIR581, CNPY3, GABPB2, CISH,
CCT6B, DTD1, CHRM3, ACAP2, DUSP12, HARS2, LINC02897, RLN2, MIR4700, SIGLEC14, ORMDL2, RAMAC, RGS13, MIR4425, KNCN, SLC4A8, MIR4520-1, MIR4520-2, ST8SIA3, 102465753, ZBTB7C, APOB, CYB561A3, CD163, MIR3120,
KHSRP, ARAP1, MIR1538, CFAP95, DNAJC16, FOXJ1, RPS2, RPL18A, GDPD5, VPS45, COG1, AHSA1, TRMT61A, STPG4, LZTS1, MIR3140, ERN1, MIEF2, CYP2S1, WBP1L, DISC1, KLF8, HOMER2, LINC02910, TREML4,
HLA-DOB, EDEM3, MEF2D, ADPRS, ANKRD37, KDM5D, GSG1, SLC16A3, MIR548AG2, CCDC51, TMEM86B, PCP4, CORO1A, SCN3B, MIR3605, AK1, LAMP3, KBTBD7, SFT2D2, GPR62, HSD11B1L, CHRNE, MT4, MIR6717, SPATA31A3,
SERINC1, OR10J1, SLC25A27, OR6C74, SHKBP1, MIR93, OR52B2, IFIT1, EMX1, SNCAIP, NACC1, RBBP4, NRN1, FBXO40, MIR5694, SMPDL3A, PACSIN1, FAM24B, CCM2, MECOM, CHSY1, TFPI, GGCX, LMNTD1, MAP3K21,
OR51T1, ANKRD29, ZNF157, UBXN7, JAM2, SMIM29, CBX6, PDE11A, SPATA31C2, GABRB1, PPDPFL, CPNE8, EMP2, GRHPR, DNAH6, AJAP1, DVL1, PARP10, GZMB, RXFP3, UNC50, STIMATE-MUSTN1, NDRG3, KPNA7, ANKRD53,
ZRANB3, OR2W1, TENT4A, GCLC, ADH6, DGKH, GMPR2, IL36RN, USP17L2, PAK6, MAGEF1, NEUROG2, SERPINE2, ACRV1, PAK1, BUD23, SAMHD1, LINC02694, ATF1, STAU1, SPEF2, ASXL1, MAN1A1, MED24, PYY,
PUS7, OR52H1, SVOP, LYPLA2, SDHC, SOCS3, EML2-AS1, TNRC18, SMIM7, PTGER3, RASEF, POU4F3, FAM216A, C2orf72, DIS3L, ZNF287, PCNP, TRIM3, PKIA, LRRC46, CCDC47, ZNF490, WDR86, ADGRF5, NCOA5,
TMEM18, CYB5R2, CD81, ARID4A, GREM2, GP1BB, FADS3, HYAL2, PURB, ABITRAM, TRPM5, DOCK3, ALG12, RNF10, ZNF225, FBXW10, PTPRR, DOCK1, RNF144A, TSPAN17, ADGRL4, NKAIN1, PDK4, PLPPR2, ROGDI,
SPIDR, PLBD1, ZNRF1, RNF220, CARF, CD226, ZNF510, FFAR4, DHDH, IL1R2, PROKR1, DYNLT4, CIBAR2, GPBP1, TMF1, H2BC4, SI, H4C14, H4C15, PALM2AKAP2, SLFN12, QSER1, CYB5B, SIRT5, FASTKD3,
SDR39U1, LRRC70, OSR2, TMED9, TNRC6B, YWHAH-AS1, CS, TSPAN15, PRR9, PBRM1, OR4P4, MOB4, APOBR, ARHGAP19, RBM47, CXCL2, CASP8, AKAP5, UBALD2, GRIN2B, GIN1, TMEM203, POC1A, HSPA1B, HDAC1,
FAM3B, CLEC14A, ENTHD1, HNRNPDL, KIAA0753, SLC12A4, AP3D1, H4C4, AGTR1, BRINP3, ERVFRD-1, THAP1, CDC27, ZNF93, ZCCHC9, MRPL17, NOL4L, TBCA

Cells: A-549 (Lung Cancer Cell Line)
Setup: Virus Exposure, 4 Days, Virus: Influenza A virus (A/Viet Nam/1203/2004(H5N1)) 5 MOI
Phenotype: response to virus
